Organism: Homo sapiens
Source: Enrichr library LINCS L1000 Chem Pert
Set type: genes differentially expressed after treatment with a drug or compound
Resource: https://clue.io/

Up-regulated or higher (95):
CD3G, COL4A3, PNP, SLC25A46, ADH5, COMMD8, IMPG1, ALG12, BNIP3L, HYMAI, FOXC2, PTK2B, FDFT1, CTBP2, BTNL2, BHLHE40, ARHGAP26, HLA-DRA, KCND3, IFT122, ITGAE, IGFBP2, GGCX, LHCGR, CAMK2A,
ALDH3A2, CCR9, CDC42EP4, IL21R, HSPH1, ATRAID, IGFBP1, DNAJB4, ACO2, ACOX3, ATP2B1, TBC1D1, LOC100170939, HDGFL3, HEMK1, HSPA13, KLHL9, ATG9A, TAF1A, TCTA, ZYX, BZW2, ENPP1, CERS4, KCNK7,
INHBE, ACKR4, CDC40, NOC2L, CTSZ, CRY2, RAC2, UBQLN2, DCAF11, PSMB10, HOXA10, HOMER2, LAMB4, ATXN1, TCERG1, ADAM28, PDIA6, TMEM59L, PPP6R1, DNMT1, GUF1, AKR1C3, KIF18B, HS6ST1, PUS7L,
CEP83, DICER1, CREB3L1, C2, TDRD3, ITGBL1, MRPL19, DNAH3, DNAJC24, CDC14B, APOE, FXYD7, SH3BP5, FGF8, GLI2, SFRP1, CALM1, LAMP5, ALDOC, NPM1

Down-regulated or lower (146):
ACOT13 ACOX1 ACTB ACTR5 ADAM5 ADCY1 ADSS2 ANKRD13C-DT ANKRD2 ANKRD27 ANKRD36BP2 ANXA3 ANXA5 APAF1 APPBP2 ARHGDIB ARHGEF10 ARHGEF40 ARMC8 ARRB2 ARSB ASB1 ASB8 ASGR1 ASGR2
ATM ATP5MJ ATP6V1D ATP8B4 BABAM2 BAD BCAR3 BECN1 BTN3A1 C2CD2 CA14 CADM4 CALR CCDC144A CCL8 CCNC CD47 CD6 CD7 CD84 CD86 CDC16 CDC23 CDH18 CDKL5
CENPA CES3 CHD7 CIAPIN1 CIC CLDN9 CLPX CMPK1 CNIH1 CNOT8 COA1 COCH COL4A6 COL5A1 CUL4A CYP1A1 CYP2D6 CYP51A1 DAXX DBN1 DEGS1 DHRS11 DLX4 DNAJC1 DTX3
DUSP3 DUSP4 EGFR EIF3M EIF4G1 ELMO1 FGF18 FGFR1 FGFR2 FKBP15 FLJ11292 FRAT1 FRAT2 FUBP1 FUT2 FXR2 FXYD3 GABRG2 GAP43 GFI1B GK GMNN GNAI2 GNAS GNB3
GPATCH3 GPLD1 GPR25 GPRASP3 GRK3 GSTA1 GTF2A1 GTF2E2 GTPBP4 GUCA2B GUCY1A2 H2AZ2 H2BC5 H3-3B HNRNPC HROB IFI44L IGF2R IGFALS ITGB5 KIFBP LBR LILRA6 LSR MAPK13
MROH9 MYL9 NENF NUSAP1 OXCT1 PLEKHJ1 PLS1 PPID PRUNE1 PSME2 RPN1 SACK1E STAT5B TBXA2R TFDP1 TIMM17B TOR1A TUBB6 WASF3 WIPF2 ZC2HC1C

Gene set: CPC006 MCF7 24H-ag14361-25.0
